Organism: Homo sapiens
Source: Harmonizome dataset LINCS L1000 CMAP CRISPR Knockout Consensus Signatures
Set type: gene perturbation
Association: gene-gene associations by differential expression of gene A following perturbation of gene B
Measurement: gene expression by L1000 assay

Increased expression (250):
CXCL9, CD40, COLEC12, CHI3L1, DNAJA3, SDC2, SELENOP, USP7, LOX, ENO2, IDO1, RAPSN, IMPA2, KIF20A, GBP1, PRC1, RPS4Y1, MMP12, EXOSC4, TMSB15A, RNASE1, CXCL10, SRSF1, RXRA, H1-0,
GLUL, HNMT, EMP3, NUSAP1, ENPP2, SFTPC, CENPX, SFTPD, ADAMDEC1, TIMP3, LMO3, EPHB2, SFTPA2, PER3, KDM5D, GANAB, CCNA2, DPYD, CNN3, CDC20, FAM13A, OLFM1, MPP1, ID1, MDFIC,
SYNGR3, PLOD2, TNC, SIRT3, TBC1D9, HMGB1, PLD3, DUT, HMGB2, CD163, TMEM106C, MS4A4A, PTMS, ANPEP, FIS1, IDE, IGSF6, C1QA, MAMLD1, BAD, CIT, KIF1B, TYMP, MCOLN1, BIRC5,
OIP5, CDC45, TNS3, RAD23A, DLGAP5, FCGR2A, ALDH3A2, ALPL, C4BPA, FOXM1, APOC1, C1QB, CHST2, BST2, COL5A1, KLHDC3, DCXR, TMEM45A, GCHFR, GBA1LP, PRDX2, FASN, FADS1, PCK1, SEPTIN10,
MECOM, HPGD, GNAO1, MCTP1, FGFR3, SLC37A4, MS4A6A, UBE2S, BASP1, ARNT2, ANO10, LDOC1, AURKA, AP2S1, IFI30, CLIC2, CLEC7A, STMN1, SLC9D1, HSD11B1, PRMT1, SAMSN1, CCL18, GSTA4, TMT1A,
PSMD3, ECI1, AKT1, MCM5, CPM, LST1, TMEM259, RHOA, ITPR3, PDZD2, PSMC3, CXCL13, NCAPD3, ALDH2, TK1, MEX3D, PCLAF, APOBEC3B, PPP5C, TIMM13, EIF4G1, CDC25B, MLST8, AMH, TMEM14A,
DAPK1, CST3, GNAI2, GOLIM4, SH3GLB2, NNT, EPAS1, ETS2, AHNAK, DPM3, TMEM158, HP, CSRP3, FCGR2B, GLOD4, CTNND1, TMEM126B, UGT2B17, TOP2A, PRDX4, PBK, CBS, EFEMP1, FEN1, VKORC1,
MRPL12, GATM, SLCO4A1, NCKIPSD, TRMT5, STMN2, KIF18B, PSRC1, AURKB, CCNL2, NADK, NRGN, RTL8C, SULF1, SSBP2, CENPF, EIF1AY, FPR3, ZWINT, SELENBP1, CPS1, MGAT4B, DEPDC1, NUPR1, KIF4A,
TACC3, CSF2RB, ECI2, RAD23B, CAMK1, KCNN4, CXCL11, MCM2, LSM4, TRMT112, POLE2, PAK4, PLEK, NSD2, RNASEH2A, GAMT, DRAM1, ASPM, NINJ2, ACTL6A, CD320, THY1, MRPS12, NNMT, RAC3,
EHBP1, SIAH2, PLA2G7, LMNB1, ASF1B, SLC25A1, SLC7A8, CDKN3, ENO1, GET1, DEPP1, TPX2, SMC4, NCOR2, HMGB3, CCDC92, TGM2, OGFOD3, NEAT1, SPTSSA, ADH1C, DTYMK, CHN1, GCK, LSS

Decreased expression (250):
GAPDH, PROM1, LCN2, CXCL8, KRT14, SRPX, PTHLH, CXCL5, CRYAB, CXCL1, TACSTD2, TFPI2, GABRP, S100P, CSTA, KRT23, DLK1, PEG3, HSPA1A, SOBP, ACTA2, MXRA7, CYTL1, PIP, LGALS3BP,
THBS2, BHLHE41, LTF, TNFAIP3, TCN1, SCGB2A2, IFI27, NIBAN1, ADD3, SLPI, MYH11, HOMER1, IER5, MMP7, CX3CR1, RNF125, ACTG2, SERPINB2, KRT19, MPO, RRAGD, KRT13, JAG1, XIC, SH3YL1,
HSPB8, AQP3, SYNM, CCL20, FABP4, INAVA, ANK2, CDKN1A, TGFBR3, C3, SFRP4, HTRA1, CRISP3, KRT15, CDH1, GPM6B, ANXA1, JMJD6, LHFPL6, NPIPB3, ASS1, MCAM, S100A11, OGN, APOD,
NFATC3, PCOLCE2, S100A8, DHRS2, FBLN5, FABP7, ABCA8, AREG, COL14A1, CRABP1, OAT, AKAP12, ELF3, SORL1, KLK6, SCGB2A1, RNF167, TAC1, DKK1, IKBKE, SLC12A2, AMIGO2, IPO13, CEACAM1, GPRC5A,
ITM2A, ATF3, TRIM29, CFD, KRT5, KLK10, KCNJ16, SVIL, CNN1, PTK2, SPARCL1, CEACAM6, LDB3, RGS5, LGALS3, PADI2, PTGER4, BBX, C7, PHLDA1, TNFRSF10B, ZNF721, KLK11, CASP2, SCGB1D2,
CCN2, HDAC9, MBL2, CXCL12, EIF2S3, MAP1LC3B, DDIT3, LPAR6, PDZK1IP1, YPEL5, LBH, CAPN3, S100A12, S100A9, ISG20, OLFM4, TCF7, MSMB, HBEGF, SELE, ALDH5A1, GOLGA8H, SMAD3, WT1, SCUBE2,
RTCA, HMOX1, SPRR3, RAB11FIP1, RAB29, DES, PITX3, IL1RN, NT5C2, EGR1, IL1A, DNAJB4, MEX3C, ECM1, PABPC3, BTG2, ELF1, AUTS2, SLC2A3, TSPYL5, DLD, GALC, SAT1, FAM107A, FRZB,
FCGBP, CYP4B1, TRIM38, JUP, CXCL6, SRPX2, AKR1B10, IGLL1, POLG2, MUC16, MAOB, SFRP1, ZNF160, NKG7, PARP8, PPP1R16B, SLC16A4, VNN1, XPNPEP1, HGF, ADGRG2, PFKFB3, LAMC2, QPRT, UPK1B,
PUF60, MYBPC1, GALNT14, CCND3, EGR2, FGF1, IL6, CHD7, RASSF2, ALOX5AP, MMP8, PELI1, FMO1, GEM, EPCAM, RIPK4, ERP44, TRAPPC2, AKR1B1, KLHL24, HSPH1, BIK, VTCN1, SGCE, ADO,
CLEC11A, ZNF394, PDLIM3, ERMP1, CST7, CXCL3, H2BC5, RRAD, PMAIP1, DEFA4, FRMD4B, SSPN, SERINC5, UPP1, PNMA8A, SMURF2, LARP6, VPREB1, NCALD, WFDC1, PEG10, SNHG32, ITIH5, SCPEP1, TUBB6

Set: SPC25
SPC25, NDC80 kinetochore complex component. This gene encodes a protein that may be involved in kinetochore-microtubule interaction and spindle checkpoint activity. [provided by RefSeq, Jul 2008] (NCBI Entrez Gene Database, 57405)
Link: https://ncbi.nlm.nih.gov/gene/57405
